# ethanol DB00898 mouse GSE52644 sample 3476

Organism: Mus musculus
Source: Enrichr library Drug Perturbations from GEO
Set type: genes differentially expressed after treatment with a drug or compound
Resource: http://www.ncbi.nlm.nih.gov/geo/

Up-regulated or higher (285):
1810053B23Rik, 4432414F05Rik, 5430421B17, 5730406G12Rik, 6030422H21Rik, 6820402I19Rik, A1cf, Aass, Abca6, Abcb1a, Abcc3, Abcc4, Abcg8, Acnat2, Acot1, Acot2, Acot3, Acot4, Acox2, Acyp2, Adrb2, Adss1, AI132709, Akr1b7, Alas1,
Aldh3a2, Amn, Angptl8, Antxr2, Aox1, Por, Arhgef26, Arhgef37, Arl15, As3mt, Ascl1, BC089597, Bche, Blvrb, Cbr1, Ccl9, Cd1d2, Cd9, Cda, Cdkn1a, Cdkn1c, Cers6, Ces1g, Ces2a, Ces2c,
Cfhr1, Chac1, Chka, Chkb, Chst13, Cirbp, Cldn14, Cox6b2, Cpeb2, Creg1, Crym, Ctif, Ctse, Cux2, Cyp17a1, Cyp26a1, Cyp26b1, Cyp2a12, Cyp2a5, Cyp2b10, Cyp2b13, Cyp2b9, Cyp2c29, Cyp2c37, Cyp2c38,
Cyp2c39, Cyp2c55, Cyp2c68, Cyp2g1, Cyp2j9, Cyp39a1, Cyp3a13, Cyp3a16, Cyp3a44, Cyp4a10, Cyp4a14, Cyp4a31, D630039A03Rik, Dapk2, Ddah1, Ddit4, Dennd2b, Dnajc12, Eci3, Egr1, Ehhadh, Lbp, Epha2, Ephx1, Eppk1, Fam81a,
Fbxo31, Fgf1, Fgl1, Fkbp5, Flvcr2, Fmo2, Fmo3, Fmo5, Fpgs, G0s2, Gadd45b, Gadd45g, Gdf15, Ggh, Ggt6, Gja4, Gldc, Gm15527, Got1, Gpat3, Grn, Grpel2, Gsta1, Gsta2, Gsta4,
Gstm1, Gstm3, Gstm4, Gstt3, Gypc, Hacl1, Hamp2, Hao2, Hexb, Hjv, Hspb1, Id1, Ier3, Il1r1, Ildr2, Insig2, Irf2bp2, Itih2, Jun, Klf11, Krt23, Lcn2, Lgalsl, Lratd2, Lrfn3,
Lrg1, Lrrc24, Maff, Map2k6, Map3k1, Gck, Mdh2, Megf9, Mertk, Mfsd2a, Mgst3, Mir22hg, Mpzl1, Mt1, Mt2, N4bp2l1, Net1, Nqo1, Nr1i2, Nrbp2, Nt5e, Ntf3, Oat, Olig1, Onecut2,
Id3, Orm3, P4ha2, Pabpc4, Pacrgl, Palmd, Pdgfc, Pdk4, Pdzrn3, Pex11a, Pir, Pla2g7, Plin4, Plin5, Plpp5, Pou2af2, Pparg, Ppl, Ppm1m, Ppp1r3b, Prelid2, Prodh, Prom1, Pxmp4, Rad51b,
Ranbp10, Ranbp3l, Rasgrp2, Rasl11b, Rbpms, Rcan2, Retreg1, Retsat, Rexo2, Rhbg, Rhpn2, Rilp, Rnd2, Rpn1, Rsph4a, S100a8, Cd36, Sdsl, Serpina3m, Setdb2, Sft2d3, Sgk2, Sgms1, Sh3bp2, Siah1a,
Siah1b, Ski, Slc13a2, Slc16a5, Slc16a7, Slc22a26, Slc22a27, Slc22a29, Slc2a1, Slc35g1, Sat2, Slc39a4, Slc45a3, Slc47a1, Slc4a9, Slc6a13, Slc8b1, Slco1a4, Smim13, Snai2, Snhg11, Snhg3, Socs3, Spart, Sqstm1,
Srsf5, St3gal5, Sult1d1, Sult1e1, Sult2a2, Sult3a1, Sybu, Syne3, Tab2, Tacc2, Tceanc, Tfap4, Tifa, Tm4sf4, Tmem37, Tmem41a, Tmem98, Tox, Trib3, Trim24, Ubap2, Vegfd, Vldlr, Vnn3, Vps26c,
Wfdc2, Wnt5b, Ypel2, Zbtb16, Zc3h6, Pex1, Zfp292, Zfp810, Zfp945

Down-regulated or lower (312):
1700012D01Rik 1700066M21Rik 2900064B18Rik 4930459C07Rik 4931408D14Rik 4933412E12Rik 9030419F21Rik 9130230N09Rik A930018M24Rik Aacs Abca8a Abcg2 Abtb3 Acsl4 Adgre1 Adgrv1 Adh4 Aif1 Akr1c14 Alas2 Amd1 Aox3 Apex1 Apol7a Apol9b
Arsa Arsg Asic5 Azin1 B3galnt1 Bag3 Banp BC023105 BC024137 Bcl3 Bcl6 Bdnf Bmf C1qb C1qc C4bp C6 C730036E19Rik C8a C8b C9 Ca1 Ca3 Carmil1 Ccdc117
Cd5l Cd74 Cela1 Ces3b Cfp Cldn2 Clec2d Clec4a3 Clec4f Cmah Cnmd Col27a1 Coq10b Csad Csrp2 Csrp3 Ctla2b Ctss Cxcl10 Cxcl9 Cyp2c23 Cyp2c50 Cyp2c54 Cyp2d9 Cyp4a12a
Cyp4f14 Cyp4v3 Cyp51 Cyp7a1 Cyp7b1 Cyp8b1 Dact1 Dbp Dct Dedd2 Dhcr7 Dnai1 Dnajb4 Dnase2a Eeig1 Efna1 Egfr Elovl3 Elovl5 Elovl6 Erg28 F11 Fabp5 Fads1 Fads2
Fam149a Fam25a Fam47e Fasn Fbxo33 Fdps Fdx1 Fmn1 Fmn2 Foxa1 Foxq1 Fpr2 G6pc1 Gamt Gbp10 Gbp2b Gbp3 Gbp6 Gbp8 Gde1 Rgs16 Ginm1 Gjb2 Glyat Gm20319 Gm2788
GM3601 Gm5617 Gm8801 Gpr179 Gstp1 Gulo Gvin1 Gys2 H2-Aa H2-Ab1 H2-Ea H2-Eb1 H2ac18 H2ac23 H2bc13 H2bc22 H2bc4 H3c14 H4c3 Hectd2os Hes6 Hhex Hmgcr Hmgcs1 Hsd17b7
Hsd3b2 Hsd3b3 Hsd3b5 Hsd3b6 Hspa1a Hspa1b Hsph1 Idi1 Iffo2 Ifi27 Ifi27l2a Ifi30 Ifi44 Ifi44l Ifi47 Ifih1 Ifit1 Ifit3 Ifitm3 Igfbp3 Igtp Il1a Insig1 Irf7 Irgm2
Isg15 Kcnt2 Keg1 Klk1b4 Lama3 Lce1i Lect2 Lin7a LOC100048884 LOC102635020 Lpl Lppos Lrrc28 Lst1 Ly6a Ly86 Marchf8 Mid1ip1 Mis12 Mndal Mpeg1 Msmo1 Mug1 Mug3-ps Mup10
Mup2 Mup3 Mup5 Mup7 Mvd Nadsyn1 Nat8 Nat8f1 Nat8f2 Nat8f5 Neb Niban2 Nit2 Noct Nox4 Nr3c2 Nrep Nrp1 Nsdhl Nudt2 Nudt7 Oas1a Obp2a Ociad2 Olfm3
Omd Orm2 Ormdl1 Oxld1 Paqr9 Parp16 Pcsk4 Pcsk9 Pde6c Pde6h Phlda1 Plcxd2 Pmvk Pnpla7 Poln Ppp1r3g Prkd3 Prxl2b Psmb9 Ptbp1 Rarres1 Rbp1 Rdh11 Rpia Rps4l
Rsrp1 Rtp3 Saa1 Saa2 Sbk1 Sc5d Scamp1 Serpina12 Serpina3k Serpina4-ps1 Serpine2 Slc10a2 Slc16a2 Slc22a30 Slc22a7 Slc26a1 Slc26a4 Slc35d2 Slc35e2 Slc38a3 Slc46a3 Slc5a6 Slco1a1 Smagp Acat2
Sqle Srd5a1 St3gal3 Stap1 Stard4 Stbd1 Stmp1 Sucnr1 Sult1b1 Sult2a8 Sult5a1 Susd4 Tbcel Me1 Tent5a Tff3 Tgtp1 Thrsp Tmem14a Tmem25 Tnfsf10 Tpm4 Trim7 Tsc22d1 Ttc23
Ttc39c Tyrobp Ugt2b1 Ugt2b38 Usp18 Usp2 Wdfy1 Wee1 Zfp707 Zfp9 Zpr1

Study: GSE52644
